Gene set: AE-95-HR68_1uM
Species: Homo sapiens
Database: Harmonizome dataset NIBR DRUG-seq U2OS MoA Box Gene Expression Profiles
Description: Dose=1uM, AdipoRon, Adiponectin Receptor 1 (ADIPOR1) and Adiponectin Receptor 2 (ADIPOR2) Agonist. targeting ADIPOR1, ADIPOR2 (Novartis, 16307093)
Link: https://pubchem.ncbi.nlm.nih.gov/compound/16307093
Set type: drug perturbation
Association: gene-drug perturbation associations by differential expression of gene following drug perturbation
Measurement: gene expression by RNA-seq

Increased expression (8):
COX7C NME1 C19orf33 RPL37 SSR4 PLIN5 RPL23 LSM7
